Gene list: BRD-K41220170_-666_MCF7_24.0_h_10.0_um
Species: Homo sapiens
Database: Harmonizome dataset LINCS L1000 CMAP Signatures of Differentially Expressed Genes for Small Molecules
Set type: small molecule perturbation
Association: gene-small molecule associations by differential expression of gene following small molecule perturbation
Measurement: gene expression by L1000 assay

Increased expression (201):
SNAI2, NUAK1, MCOLN1, PNMA2, TAX1BP1, ALDOC, EFHD1, STX1A, RHOF, PEG10, LIMCH1, NDRG1, FKBP1B, SST, HMOX1, SOX2, LGALS1, SDCBP, FTH1, LMO3, PALLD, SELENOP, SLC6A8, TPP1, RRAGD,
INSR, IGFBP3, HSPA1A, H2AC6, FBXO2, APLP1, MGST3, PLXND1, CADM1, CHI3L2, MMP19, SNN, INA, MFAP2, HOXD1, CYFIP2, TFPI2, NTS, AKAP12, FXYD6, TUBB2B, PLA2G15, CP, STC1, CA2,
RGS16, COL1A1, MNAT1, SELENBP1, CLIC5, WLS, CFD, CALCOCO2, LCK, KRT7, LAPTM4B, FOXO4, GDPD5, TM4SF20, UCHL1, RHOB, JPT1, MVP, TRIM2, C1QB, ZNF423, TFE3, RAP2A, DOK4, SLC7A7,
HPCAL1, HECA, GRK5, IFI6, EPAS1, HEBP1, PRKAR2B, ASPH, GNAI2, COMP, AAMDC, FEZ1, DNAJB2, ABHD3, NME7, NRCAM, ITM2C, SCPEP1, SH3BGRL3, TUFT1, FAM107A, CCDC68, FOXG1, OAT, SIX1,
PIK3R3, PLIN2, MTMR11, CLEC3B, NCAM1, BLVRB, BTG1, SULT1A1, STMN2, RAB29, CPVL, SQSTM1, TSPAN3, EGLN3, NEU1, ARHGAP29, IFI30, SAT1, PCSK1N, 1060P11.3, CHCHD7, FAM117A, IGKC, EPHX1, UCP2,
CDKN1C, RIOK3, TXNRD1, CTSC, GM2A, SKAP2, SRGN, C1orf115, FUT8, STOM, VIM, GABARAPL1, CA1, TMSB15A, LPXN, HTATIP2, KIF1A, IFI27, H2BC5, RTN3, DHRS2, DDIT4, PCDH17, SPTSSA, PCDH9,
MAPRE2, PLD3, PLS1, YPEL5, VWA5A, WWC3, POR, MMD, WDTC1, BSG, MIR22HG, POLD4, WIPI1, CTSA, CRIP2, ARHGEF18, DNAJC6, L1CAM, CD163, CORO1A, GULP1, AOX1, CACNA2D2, SCG5, MXI1,
FAM171A1, TIMP2, MAN1A1, CCNG2, RRAS, TSPAN4, CEMIP2, GSTA4, CHMP1B, NFASC, IL13RA2, AP3S1, SLC67A1, DAB2, KIF5C, SULT1A2, H1-2, PRAF2, TRAK2, BNIP3L, DUSP1, GRN, PBXIP1, WFS1, GLRX,
PTN

Decreased expression (170):
ADI1, AK4, ALDH5A1, ANP32B, ATF5, AUTS2, BARD1, BCLAF1, BDH1, CA12, CALML3, CCNA2, CCND1, CD200, CD34, CD58, CDC25A, CDC45, CDK2AP1, CDT1, CENPU, CKAP4, COMT, CRYAB, CXCL11,
DBF4, DCK, DCTD, DDX28, DDX3Y, DKC1, DMD, DPH2, DSG3, DUT, ECPAS, EIF5A, ESR1, EXOSC8, EZH2, F12, FANCI, FHL2, FOXM1, FXN, FXYD3, GABPB1, GALNT7, GEMIN4, GINS1,
GINS2, GINS3, GRWD1, GTF3A, GTPBP8, GTSE1, GYG1, HDDC2, HMGB2, HMGCS2, HNRNPH1, HOPX, HSPA8, ICAM3, IFRD2, IGFBP7, IL1RN, IL20RA, IPO5, IRAK1, ITGB5, IVL, KANK1, KLK10, KLK11,
KRT13, KRT14, KRT15, KRT16, KRT6A, KRT6B, LIG1, LMNB1, LOC100505650, LRIG1, MAD2L1, MAFF, MCCC2, MCM2, MCM3, MCM5, MCM7, MGST2, MICALL1, MLPH, MREG, MRPS30, MSMB, MTHFD1, MYBPC1,
MYC, NBN, NFKB1, NME4, NSMAF, NUP88, NXT1, OGFOD3, P4HTM, PALMD, PCBD1, PCLAF, PCNA, PDLIM5, PHF11, PLK1, POLE2, POLE3, PPIF, PPIH, PRC1, PRSS23, PSMB10, PSMG1, RAB25,
RFC3, RGS5, RHCG, RPL10, RXYLT1, S100A2, SERPINB13, SERPINB3, SF3B3, SHCBP1, SLC19A1, SLC25A15, SLC27A2, SLC39A6, SLC43A3, SLC7A1, SORD, SPAG7, SPDEF, SPINK5, SPRR1A, SPRR1B, SPRR3, SPRY2, SRSF7,
STAG2, STAT6, STC2, SUV39H1, TACSTD2, TFF1, TLCD3A, TMPO, TMX4, TNFAIP6, TP53, TRIM22, TSKU, TUBB, UGCG, UTP14A, WEE1, XBP1, YWHAE, ZWINT
